Organism: Homo sapiens
Source: CM4AI KOLF21J CRISPRi Gene Perturbation Atlas, Harmonizome

Up-regulated genes (204):
ABCB11, ABHD16B, ACTL8, ADAM18, ADAMDEC1, ADRA2A, AKR1B10, ALOXE3, ALPG, ANGPTL5, ANKFN1, ANKRD30A, APBB1IP, APOBEC1, APOH, APPL2, ARID3C, ATP6V1D, AZU1, BARX2, BEX5, BFSP2, C1QL2, C1QTNF1, CALR3,
CAMP, CASP4, CCDC59, CCDC83, CCN3, CCR3, CD274, CD3G, CDV3, CENPB, CFAP184, CLEC18A, CLEC5A, COL15A1, COX4I2, CRTAC1, CRX, CRYAB, CST6, CST7, CTAGE4, CTRB1, CTSF, CX3CR1, CXorf58,
DDX52, DGCR8, DLX1, DMRT1, DNAAF6, DNAH3, DNAI1, DNAI2, DOK7, DPM1, DRP2, EDN2, EGR3, EIF2S2, EPO, ERVFRD-1, EVA1C, FAM177B, FAM81B, FNTB, FOXA2, FOXE3, FUT6, G6PC2, GATA1,
GDA, GLOD5, GMNC, GNE, GOLGA8M, GPR26, GPR75, GREB1L, GREM1, GRM1, GRP, GSDMA, H1-8, H2BW1, H2BW2, HBA1, HHIPL2, HLA-DQA2, HMGB4, HS3ST2, HUS1B, ICAM2, IGFL3, IL1RN, INKA2,
IRX5, KANK3, KCNA1, KCNS2, KLLN, KRT17, LAMP3, LCN12, LGALS2, LILRA2, LPO, LRRC14B, LRRC72, MAF1, MCHR2, MELK, MGAM2, MMP20, MPL, MRPL20, MS4A18, MST1, MYB, NFAM1, NLRP10,
NMRK2, NPHP3, NTRK2, NUPR1, OR52N2, OSTN, P2RX2, PATE2, PDF, PGD, PIBF1, PIK3C2A, PLPPR5, PPP1R27, PPP4R1, PRAP1, PRDM12, PRELID3B, PRICKLE4, PRR20G, PRR35, PRSS55, PRSS57, PTPN22, RHCG,
RPS19, RS1, SDR16C5, SDSL, SGK1, SKOR1, SLC26A9, SLC29A3, SLC36A3, SLC39A5, SLC6A17, SLFN11, SMCO3, SMPX, SOSTDC1, SPAG11A, SPMIP1, SPMIP11, SPPL2C, SSX3, TBC1D3L, TCP11, TENT5A, TEX53, TIGD3,
TMEM215, TMPRSS11A, TNFSF15, TNIP3, TPBGL, TPD52L2, TPPP2, TPPP3, TRIM55, TRIM7, TRIM74, TRIM8, TTC16, TTC22, UPF2, USP54, VAMP5, VEGFC, VNN2, WDHD1, WNT8A, ZC3H12D, ZFAND2B, ZNF26, ZNF541,
ZNF556, ZNF718, ZSCAN16, ZSWIM2

Silenced gene: NCDN
